AB-64-HD87_10uM
Homo sapiens, Harmonizome dataset NIBR DRUG-seq U2OS MoA Box Gene Expression Profiles

Dose=10uM (Novartis)

Set type: drug perturbation
Association: gene-drug perturbation associations by differential expression of gene following drug perturbation
Measurement: gene expression by RNA-seq

Increased expression (20):
- NDUFS8 (NADH:ubiquinone oxidoreductase core subunit S8)
- RPS5 (ribosomal protein S5)
- FDFT1 (farnesyl-diphosphate farnesyltransferase 1)
- RPL18A (ribosomal protein L18a)
- HSD17B10 (hydroxysteroid 17-beta dehydrogenase 10)
- SH3D19 (SH3 domain containing 19)
- RPS27 (ribosomal protein S27)
- RPL37A (ribosomal protein L37a)
- SCD (stearoyl-CoA desaturase)
- RPL35A (ribosomal protein L35a)
- RPS18 (ribosomal protein S18)
- COX8A (cytochrome c oxidase subunit 8A)
- C19orf33 (chromosome 19 open reading frame 33)
- RRP9 (ribosomal RNA processing 9, U3 small nucleolar RNA binding protein)
- RPLP2 (ribosomal protein lateral stalk subunit P2)
- RPS15 (ribosomal protein S15)
- ROMO1 (reactive oxygen species modulator 1)
- CRYAB (crystallin alpha B)
- NHP2 (NHP2 ribonucleoprotein)
- COX5B (cytochrome c oxidase subunit 5B)

Decreased expression (7):
- PTDSS1 (phosphatidylserine synthase 1)
- ZMPSTE24 (zinc metallopeptidase STE24)
- LIME1 (Lck interacting transmembrane adaptor 1)
- ZBTB22 (zinc finger and BTB domain containing 22)
- SFT2D2 (SFT2 domain containing 2)
- PEA15 (proliferation and apoptosis adaptor protein 15)
- TAF1D (TATA-box binding protein associated factor, RNA polymerase I subunit D)
